Set: Tucatinib_NCI-H596
Species: Homo sapiens
Database: Harmonizome dataset Tahoe Therapeutics Tahoe 100M Perturbation Atlas
Description: Tucatinib perturbation in NCI-H596 cell line (Tahoe Therapeutics)
Set type: drug perturbation
Association: gene-drug perturbation associations by differential expression of gene following drug perturbation
Measurement: gene expression by RNA-seq

Increased expression (99):
ROBO2, SLC38A2, RPL4, NAV2, IGF2BP2, BRIP1, PLEKHA5, SGIP1, PLOD2, VCL, EFNA5, COL6A2, SPTBN1, PLCB1, ADAMTS6, FTH1, ATXN1, CUX1, SNX25, LOC112694756, KMT2E, SVIL, RHOA, NACA, RRBP1,
CRIM1, PALM2AKAP2, JAK1, AKAP12, GOLGA4, LAMC1, PGM3, ZCCHC7, HSP90B1, PICALM, MYO1E, HMGA2, AKAP9, SMAD3, AFF1, MBNL1, FGFR2, IQGAP1, IMMP2L, PDLIM5, ENO1, EZR, ANXA2, DST, RAD51B,
EGFR, ZBTB20, RERE, LMO7, ACTN4, SMYD3, TMSB10, TMEM165, MYOF, UBE2E2, PKM, ITGA6, TPM4, MYH9, ZFAND3, GPC6, GOLGB1, BPTF, RAB1A, GFPT1, DNAJC3, KMT2C, STC1, MMAB, HLA-B,
LDHA, PTK2, TNRC6B, HDAC9, TENM3, FTL, ZSWIM6, VMP1, FNDC3B, FMNL2, NKD1, IGFBP3, AKAP13, OGA, CANX, AGAP1, KDM4C, PRRC2C, P4HA1, ERC2, NCOA3, HSP90AA1, FN1, RBM39

Decreased expression (91):
- GAPDH (glyceraldehyde-3-phosphate dehydrogenase)
- VIM (vimentin)
- ERO1A (endoplasmic reticulum oxidoreductase 1 alpha)
- LAMA4 (laminin subunit alpha 4)
- HSP90AB1 (heat shock protein 90 alpha family class B member 1)
- CD55 (CD55 molecule (Cromer blood group))
- PTMA (prothymosin alpha)
- EIF1 (eukaryotic translation initiation factor 1)
- RPS8 (ribosomal protein S8)
- HNRNPA2B1 (heterogeneous nuclear ribonucleoprotein A2/B1)
- RSF1 (remodeling and spacing factor 1)
- SPAG9 (sperm associated antigen 9)
- P4HB (prolyl 4-hydroxylase subunit beta)
- SEC31A (SEC31 homolog A, COPII component)
- HNRNPC (heterogeneous nuclear ribonucleoprotein C)
- SLTM (SAFB like transcription modulator)
- MAP4 (microtubule associated protein 4)
- ARID2 (AT-rich interaction domain 2)
- MT2A (metallothionein 2A)
- MKLN1 (muskelin 1)
- ASH1L (ASH1 like histone lysine methyltransferase)
- GNPDA1 (glucosamine-6-phosphate deaminase 1)
- RPLP1 (ribosomal protein lateral stalk subunit P1)
- DSCAM (DS cell adhesion molecule)
- FAM13A (family with sequence similarity 13 member A)
- RAB7A (RAB7A, member RAS oncogene family)
- RPS6 (ribosomal protein S6)
- SMC5 (structural maintenance of chromosomes 5)
- IGF2 (insulin like growth factor 2)
- KTN1 (kinectin 1)
- ANKRD12 (ankyrin repeat domain 12)
- ELL2 (elongation factor for RNA polymerase II 2)
- HUWE1 (HECT, UBA and WWE domain containing E3 ubiquitin protein ligase 1)
- LRRFIP1 (LRR binding FLII interacting protein 1)
- HERC4 (HECT and RLD domain containing E3 ubiquitin protein ligase 4)
- TPT1 (tumor protein, translationally-controlled 1)
- ARRDC3 (arrestin domain containing 3)
- SEPTIN9 (septin 9)
- YBX3 (Y-box binding protein 3)
- PSD3 (pleckstrin and Sec7 domain containing 3)
- MCL1 (MCL1 apoptosis regulator, BCL2 family member)
- CXCL8 (C-X-C motif chemokine ligand 8)
- NDRG1 (N-myc downstream regulated 1)
- DOCK5 (dedicator of cytokinesis 5)
- SLC25A37 (solute carrier family 25 member 37)
- EXT1 (exostosin glycosyltransferase 1)
- RPL23 (ribosomal protein L23)
- HSPA5 (heat shock protein family A (Hsp70) member 5)
- PRELID2 (PRELI domain containing 2)
- PIBF1 (progesterone immunomodulatory binding factor 1)
- PITPNC1 (phosphatidylinositol transfer protein cytoplasmic 1)
- ITGB1 (integrin subunit beta 1)
- TXNRD1 (thioredoxin reductase 1)
- JMJD1C (jumonji domain containing 1C)
- RAB10 (RAB10, member RAS oncogene family)
- SERPINE1 (serpin family E member 1)
- RPS3 (ribosomal protein S3)
- ARID4B (AT-rich interaction domain 4B)
- GPRC5A (G protein-coupled receptor class C group 5 member A)
- RUNX1 (RUNX family transcription factor 1)
- NFIA (nuclear factor I A)
- PGK1 (phosphoglycerate kinase 1)
- JARID2 (jumonji and AT-rich interaction domain containing 2)
- FNDC3A (fibronectin type III domain containing 3A)
- GBE1 (1,4-alpha-glucan branching enzyme 1)
- NALF1 (NALCN channel auxiliary factor 1)
- ASPH (aspartate beta-hydroxylase)
- RBPJ (recombination signal binding protein for immunoglobulin kappa J region)
- RTN4 (reticulon 4)
- PIAS1 (protein inhibitor of activated STAT 1)
- USP34 (ubiquitin specific peptidase 34)
- SBF2 (SET binding factor 2)
- ERRFI1 (ERBB receptor feedback inhibitor 1)
- TRIO (trio Rho guanine nucleotide exchange factor)
- CD44 (CD44 molecule (IN blood group))
- YWHAZ (tyrosine 3-monooxygenase/tryptophan 5-monooxygenase activation protein zeta)
- PDE8A (phosphodiesterase 8A)
- PRKCA (protein kinase C alpha)
- RORA (RAR related orphan receptor A)
- PDE4D (phosphodiesterase 4D)
- DCBLD2 (discoidin, CUB and LCCL domain containing 2)
- B2M (beta-2-microglobulin)
- DNAJC5 (DnaJ heat shock protein family (Hsp40) member C5)
- ASCC3 (activating signal cointegrator 1 complex subunit 3)
- FNIP1 (folliculin interacting protein 1)
- PABPC1 (poly(A) binding protein cytoplasmic 1)
- MYO6 (myosin VI)
- NIPBL (NIPBL cohesin loading factor)
- RPL31 (ribosomal protein L31)
- MACF1 (microtubule actin crosslinking factor 1)
- POTEF (POTE ankyrin domain family member F)
